Organism: Homo sapiens
Source: Enrichr library LINCS L1000 Chem Pert
Set type: genes differentially expressed after treatment with a drug or compound
Resource: https://clue.io/

Up-regulated or higher (51):
PPFIBP2, SYNRG, CENPN, AKT1, ASRGL1, PARD3, HUNK, GRID2, ITGB5, TBPL1, ADCK2, CREB1, ACKR4, CCDC33, TCF12, SKIC2, SMNDC1, CASKIN2, NPHP4, JUN, HDC, ALG8, AKR1C3, XBP1, AAK1,
PPARG, ENSA, CD80, CCL18, PLEKHH3, AKAP9, STX1A, CBLL1, CDKN2D, C2CD5, COCH, ATP2A3, AKAP13, ATP2B1, ITGB6, ACTL7A, MARS1, PRNP, NR4A2, KCND3, BMP7, RBM15B, PTMA, THRA, CDHR1,
ADH5

Down-regulated or lower (12):
- ABHD2 (abhydrolase domain containing 2, acylglycerol lipase)
- APEH (acylaminoacyl-peptide hydrolase)
- APOE (apolipoprotein E)
- CDK10 (cyclin dependent kinase 10)
- DDX28 (DEAD-box helicase 28)
- DSG2 (desmoglein 2)
- ECEL1 (endothelin converting enzyme like 1)
- FAM120A (family with sequence similarity 120 member A)
- HNRNPH2 (heterogeneous nuclear ribonucleoprotein H2)
- LYRM1 (LYR motif containing 1)
- NAXD (NAD(P)HX dehydratase)
- NOTCH1 (notch receptor 1)

Set: CPC006 VCAP 6H-BRD-K56343971-10.0
